Organism: Homo sapiens
Source: Enrichr library LINCS L1000 Chem Pert Consensus Sigs
Set type: genes differentially expressed after treatment with a drug or compound
Resource: https://maayanlab.cloud/sigcom-lincs/#/Download

Up-regulated or higher (247):
RNASET2, LY75, PLCB4, MNDA, ALDH3B2, FGFR4, RNF114, PLPP3, IQCK, VCAM1, LPAR6, NMRK1, ADM, ABCB6, NKX3-1, NQO1, EPB41L4B, HMOX1, FTH1, OLFML2B, SALL1, SPAG1, FOXE1, TXNDC9, SELENBP1,
TMEM132A, CCN2, WWTR1, EXOC5, LGALS9, CPNE1, MYLIP, PON2, NUP62CL, CTSS, TSHR, OSMR, PACSIN3, RET, DRC9, GCLM, MSN, MAP1B, STC1, ZNF264, SCGB1D2, CA2, COL7A1, CXCL3, PCYOX1,
NDNF, ABCA2, WNT5A, CARD10, GDF15, TNFAIP6, C3, SEMA4C, BHLHE41, HMG20B, PTPRN2, RGS3, NRIP3, PTER, CCNE2, BDNF, TNFAIP3, IGF1, CHST1, TAF9B, NVL, SSPN, SLC39A8, EFHD2, CSGALNACT1,
TRH, RPS6KA1, SLC7A11, ANXA1, MCAM, CX3CR1, PTCH1, RCBTB1, RAB8A, PPARG, IER2, BCAS1, TIPARP, PBK, IL1B, UEVLD, COL16A1, LIPG, NEFH, MXRA5, FA2H, MFHAS1, NFKB2, TMEM63A, LTF,
PSAT1, SOX17, CASP6, WFDC1, LRRC15, IDH3B, SORD, DLX2, UGT8, SRGN, LIMCH1, CDK14, AK4, S100P, KRT7, PODXL, BSG, AKR7A2, SLC14A1, NFE2L3, COL4A5, NOP56, LGR4, AKR1C1, ID4,
ITPR3, ECM2, PPM1H, TOX3, GSR, PAK1, NR1D2, AK1, ITGA6, CXCL5, MARCKSL1, GPX2, CABYR, SOX9, SIK1, COMP, AKR1C3, COL15A1, RHOB, PSMB7, ANO1, NUBPL, FERMT1, KLHL21, IL6,
BIRC3, KYNU, EPCAM, SYNJ2, CETN2, MNS1, CLGN, POPDC3, MAP7, CHAC1, VLDLR, ATF3, SCGB2A1, AKR1C2, NTRK2, PRR5L, NID2, PDK1, JAG1, PIR, RPP38, PPIF, CCDC86, COL1A2, BCL2L1,
LMAN1, OSR2, SATB2, MFAP3L, QPCT, STEAP3, COL14A1, MAFB, MORC4, POLR2K, TCTN1, TKTL1, PYGB, KIF3B, XK, CRK, MICAL2, FZD5, BTG2, CLDN8, UTRN, HPCAL1, ME1, CBR3, TRIM36,
IL20RA, DHRS2, NEBL, HGD, UBQLN2, APMAP, SFRP4, DDHD2, STEAP1, SHC1, LEFTY1, ALPP, SYBU, POLR1C, ZNF551, NR0B1, EHF, TTLL7, ASRGL1, PSMD11, STAR, CPD, DEPTOR, GALNT12, ENAH,
TALDO1, CDS1, EPHX1, SLC30A1, EIF5A, CEBPB, BMPR1A, PCSK1, LGR5, HBB, CXCL8, BAD, ITM2C, POU4F1, FAM107A, ESRP1, PTGES, HTRA1, LIFR, FOXD1, ASCL1, IFT74

Down-regulated or lower (245):
GLS, ARMCX1, FAF2, PPP1R3C, IGFBP2, F12, TMEM131L, SFN, ZEB1, TNNI2, POSTN, ACTC1, TTN, ANP32E, SI, ZNF106, KDELR3, UBE3B, MRPS16, CRNN, MYT1L, PPM1B, CKM, SEZ6L2, UBL3,
MAPK6, NSG1, FKBP11, GPC3, FBXL12, MME, AQP3, GCNT3, PDE2A, TFPI, ECM1, REC8, RIPOR2, IL1RAP, DKK1, PKP1, SERPINA3, KRT13, PTPN7, CP, TUBB6, EFNB3, TNNT1, EHD2, WASF1,
MICALL1, PLAT, LGALS4, ACTG2, CLIC3, JCHAIN, DLST, APOC3, DCPS, OXTR, TM4SF4, TAGLN, SPRR3, TNNI1, CNPY3, PNMA2, SST, BST2, TAF15, LYPD1, TMEM45A, MREG, MGP, NRGN, ACTA1,
TNFRSF21, RPL36, PDE4DIP, MYL1, SLC6A14, SIDT2, SPOP, DNMBP, ARPP21, APOB, DCK, DPYSL2, RUBCNL, SGSM2, CD200, CLINT1, FOXN3, NPTN, ALDOB, DPYD, ARHGAP29, CALML3, MYOZ1, ACTN2, PMM2,
SLURP1, JPT1, DRAM1, ANPEP, OSBPL8, DNASE1L3, SFTPC, CDK5RAP3, LY6D, DLC1, NUDT11, ARPP19, SPINK2, GSPT2, XPNPEP1, TCF4, APOD, RUFY3, CRYAB, CXCL14, PRSS3, ADH1B, PLAC8, AREG, LSM5,
KRT6B, ARMCX2, DEPP1, LMNB1, SORBS1, MALL, SFTPA2, TUBA1A, SYT11, MAP3K7CL, SPINK1, TUBB2A, SPRR1B, NPY, REG1A, PPL, RGS4, S100A10, MYH10, TCL1A, CYP3A5, TPM2, KLK12, PRKAR2B, INPP5F,
UGT2B15, PIM1, EMP1, PRKCA, ABAT, TMT1A, GAMT, MEIS1, PKIA, DMBT1, TUBB2B, CAPN3, CES2, TMOD1, IRF8, SCG2, RTN2, MYL2, MYH2, TGM1, CRABP2, GNAS, ARFGAP3, FSD1, S100A14,
PHACTR1, HMG20A, NES, UBR7, GABBR1, SPRR1A, ITGAE, HEBP1, CLTB, SLN, SAR1B, L1CAM, BASP1, SFXN1, DEFA5, PJA2, DGKA, CSRP3, FLOT1, CD36, MAGEH1, TLR4, PCLAF, CEACAM6, PRR7,
IGFBP5, MAOB, RHCG, SPRR2B, LDOC1, PAPSS2, CYP3A4, SLC2A5, CTSZ, CORO1A, XBP1, IL1RN, ANG, TMPRSS11E, PLK2, S100A2, SH3TC1, C4BPA, PPP3CB, MICB, HPGD, KRT16, ATP2A2, CAST, SLC7A1,
FHL1, KRT6A, NDFIP1, HCFC1R1, SRRM2, ACOT9, METTL9, GSTA1, NIT1, RNF130, ATM, FABP5, KRT5, KRT14, POLR1D, PFKM, CYFIP2, ICAM1, STUB1, SUCO

Gene list: ST-019365
